# interleukin-12_mouse_CD8 T cells_GSE72791_ligand:236

Organism: Mus musculus
Source: Enrichr library Ligand Perturbations from GEO
Set type: genes differentially expressed after treatment with a ligand
Resource: http://www.ncbi.nlm.nih.gov/geo/

Up-regulated or higher (168):
Jund, Ly6a, Rps16-ps2, Rplp1, Dkc1, Eef1a1, Tpt1, Tbx21, Ccr5, Rpl36a, Rps2, Hopx, Rpl28, Rpl7, Rpl18, LOC630855, Rpl6, Tle3, Gm10335, Cox6a1, Rpl38, Rpl3, Rpl7a, Tuba1b, Tgtp1,
Hectd1, Snrpe, Rpl14, Gadd45g, Rpl23a, Rps27rt, Icos, Rpl35, Rpl26, Fam241a, Furin, Rras2, Id2, Ptma, Adrb2, Mylip, Rpl8, Rpl36, Rpl13, Zbtb18, Rps23, Rpl19, LOC100044627, Cxcl10, Slc38a2,
Rpl4, Rpl36al, Gzmk, Hk2, Gpr18, Il1rl1, Rpl13a, Rpl9, Cxcr6, Rps24, Rps10, Rps27a, Rack1, Rplp0, Pcna, Polr2k, Bhlhe40, Rpl32, Rpl22, Rps18-ps6, Osbpl8, Mdh2, Gm5526, Ifng, Cd52,
Rpl10, Rpl41, Rps29, Crip1, Plac8, Tmsb4x, Rpl17-ps10, Ubb-ps, Batf, Gm12508, Arf6, Gm8225, B230337E12Rik, Eif3f, Socs3, Slfn2, Slamf1, LOC100503055, Rps15, Rpl27a, Rpl23, Gm10709, Ifitm1, Gm10269, Tnfrsf1b,
Rplp2, Ptger4, Rps6-ps4, Irf1, Irf8, Fau, Gm13430, Gm16374, Rpl21, Lrrc8c, Rps9, Gzma, Rps26, Pabpc1, Rps20, Rps5, Ms4a4b, Actb, Rpsa, Rps3a1, Rpl10a, Igtp, Desi2, Gbp2, Bcl3,
Uba52, 1200015M12Rik, Rps12-ps24, Cytip, Max, Actg1, Usp18, Rpl17, Rpl34, Rps3, Rpl31-ps12, Rps8, Picalm, Rpl35a, Pdcd4, LOC100504949, Rps28, Pim2, Myc, Nme2, Ppia, Gm3579, Rgs1, Pim1, Rpl14-ps1,
Il2ra, Ptprc, Rpl39, Lgals1, Rps17, Calm2, Rps12, Ifi47, Il18r1, Jun, Cdc42se2, Gvin1, Btg1, Rps11, H2ac23, Rpl31-ps17, Kbtbd11, Il18rap

Down-regulated or lower (431):
Rab5if, Zfas1, Atp5mj, Trir, 2510039O18Rik, Selenoh, Morf4l1-ps1, Adgre5, ADSS, Ahcy, AI467606, Aifm1, Aimp1, Akna, Akr1b1, Amd1, Anp32a, Anp32b, Ap2s1, Ap3s1, Aprt, Arhgap45, Arhgdia, Arhgdib, Arhgef3,
Arl6ip1, Arpc1b, Arpc4, Atp1a1, Atp1b3, Atp5f1b, Atp5mf, Atp5pb, Atp6v0e, Atp6v1d, Atp6v1f, Aurkaip1, AW112010, AY036118, B4galt1, BC005537, Bcl2a1d, Brk1, Btf3, Btg2, Rnf125, Cacybp, Capza1, Capza2, Casp3,
Cat, Cbfb, Ccl5, Ccm2, Ccnb2, Ccng2, Cct2, Cct6a, Cd2, Cd27, Cd28, Cd3e, Cd3g, Cd48, Cd5, Cd8b1, Cd9, Cdc25b, Cdc42, Cdc42ep3, Cdk1, Cdt1, Chchd2, Chordc1, Ciao2a,
Cks1b, Clic1, Clns1a, Clta, Cmtm6, Cmtm7, Cnih1, Cnn2, Commd1, Cotl1, Cox7a2l, Cpne1, Csde1, Cse1l, Csk, Cstb, Cstf2t, Ctbp1, Ctla2a, Ctla2b, Ctla4, Ctss, Cxcr3, Cxcr4, Cyba,
Cyc1, Dad1, Dazap1, Dazap2, Dcaf13, Dck, Dctn6, Ddb1, Ddit4, Ddx17, Ddx39a, Ddx5, Dek, Dgka, Dgkz, Dhx15, Dipk1a, Dnaja1, Dnajc15, Dnajc17, Dnajc9, Dnmt1, Dpy30, Dusp2, Dynlrb1,
Ect2, Eif1, Eif2b4, Eif3a, Eif3i, Eif4a2, Elob, Emg1, Emp3, Eno1b, Eomes, Epsti1, Erdr1x, Ets1, Ezh2, Ezr, Fam107b, Fam111a, Fam117a, Fam32a, Fam78a, Fkbp1a, Fli1, Fnta, Ftl1,
Ftl2-ps, Fxyd5, Gabarap, Gapdh, Gfi1, Gimap1, Gimap6, Gimap8, Gimap9, Glod4, Glrx5, Gltp, Glyr1, Gm10221, Taf9-ps, Gm12481, H3f5, GM19420, Gm19579, Gm3150, Supt4b, GM3601, Gm9790, Gmfg, Gmnn,
Gnai2, Gnai3, Gng10, Gpr68, Gramd2b, Gsk3a, Gstp1, H2-K1, H2-Q7, H2ax, Hdac1, Hmgb3, Hmgn2-ps1, Hnrnpa1, Hnrnpll, Hnrnpm, Hnrnpr, Hnrnpul1, Hspa1a, Hspa1b, Hspe1, Id3, Idh3g, Ifi204, Ifnar2,
Ifngr1, Ik, Il2rg, Il7r, Imp3, Ipcef1, Itgb2, Itgb7, Itm2b, Jpt1, Kcnn4, Kdm2b, Kif22, Klf2, Klhl6, Klhl9, Klrc1, Klrd1, Krtcap2, Lamp1, Lamtor5, Laptm4a, Lasp1, Lat, Lbr,
Lmnb1, Lpxn, Lrrc8a, Lsp1, Ltb, Luc7l3, Lypla2, Macroh2a1, Map7d1, Mat2a, Mat2b, Matr3, Mcm4, Mcts1, Mdh1, Med10, Med30, Mknk2, Mmd, Ifi211, Mndal, Morf4l2, Mpc1, Mrpl43, Msn,
Myb, Myl12a, Myo1f, Naa38, Nap1l1, Nap1l4, Ndfip1, Ndufa3, Ndufa9, Ndufb5, Ndufb6, Ndufs2, Ndufv2, Ndufv3, Nedd8, Nek7, Nfatc3, Nherf1, Nop10, Npm3-ps1, Nptn, Nsfl1c, Nudt16l1, Ociad1, Odc1,
Oser1, P2ry10, Paics, Paip2, Park7, Pdcd6, Pde3b, Pfdn6, Pgk1, Pgrmc1, Pkm, Plek, Plekha2, Plp2, Pnp, Poldip3, Polr1d, Polr2m, Ppid, Ppp1ca, Ppp1cb, Ppp1r18, Ppp4c, Pptc7, Prdx1,
Prelid1, Prex1, Prpf19, Psat1, Psenen, Psmb10, Psmb4, Psmb5, Psmc2, Psmc3, Psmc4, Psmd8, Psme1, Ptbp3, Ptpn22, Ptprcap, Ifi209, Rab5a, Rab8b, Rabac1, Rac2, Rad51, Ran, Ranbp9, Rasa3,
Rassf5, Rbbp7, Rela, Rheb, Rhoa, Rhog, Rilpl2, Rnaset2a, Rnf115, Rnf145, Romo1, Rp9, Rpa1, Rpa3, Rpn1, Rps6-ps2, Rtn3, S100a4, S100a6, S1pr4, Sap30, Sar1b, Sarnp, Sash3,
Sdhb, Selenok, Selplg, Serinc3, Set, Sf3b1, Sfpq, Sfr1, Sh2d1a, Sh2d2a, Sh3bgrl3, Shisa5, Skp1, Sla, Slc25a4, Smarcd2, Smdt1, Snhg6, Snrnp25, Snrpb, Snrpd2, Snx2, Snx3, Sod1, Sp3,
Spata13, Spcs2, Spn, Sptssa, Srp19, Srp68, Srsf4, Ssna1, Ssr3, Stat4, Stk10, Stk38, Stk4, Sumo1, Sun2, Swi5, Tagln2, Taldo1, Tbc1d10b, Tbc1d10c, Tbcb, Tcf7, Tcl1b3, Tent4b, Tfdp1,
Thy1, Tmed9, Tmem123, Tmem126a, Tmem14c, Tmem50a, Tnip1, Tob1, Tpi1, Tprg1l, Trav9d-3, Trim28, Trp53inp1, Tspo, Tuba1a, Twf2, U2af1, Uba2, Ube2c, Ube2d2a, Ube2e1, Ube2e3, Ube2v1, Ubp1, Ufc1,
Vasp, Vcp, Vdac3, Vim, Xlr4c, Ywhah, Ywhaq

Study: GSE72791
